Organism: Homo sapiens
Source: Enrichr library RummaGEO DrugPerturbations 2025
Set type: genes differentially expressed after treatment with a drug or compound
Resource: https://rummageo.com/

Up-regulated or higher (879):
ZBTB5, PMP22, PBX3, DUSP16, CSRNP2, SHLD1, MTNAP1, HIC2, SMARCA1, TMBIM6, AURKB, PPP2R5D, METAP1, TIMELESS, CKAP2L, GOLGA7, ZNF385A, SPA17, KDM5C, TBCE, SGO2, IARS2, LONRF1, ENTPD4, BTBD3,
WDR48, RTTN, GFM2, HDAC8, SNX11, HNRNPH2, PRC1, CCDC125, AAGAB, STRN3, WSB2, IDH1, ARHGAP19, KIAA0513, DEPDC1, PSAT1, VBP1, SAAL1, DNAAF9, WARS2, TMEM74, NSD2, CCDC117, PLS1, UBE2O,
CDK1, CLPX, MTIF2, RAD17, RNF38, RAB3C, TMPO, KLHL12, ASPM, CENPN, TUBD1, TMEM38B, RHOT1, HSD17B11, FBXO10, PPP4R2, ULK2, SPIRE1, TFB1M, RPL39L, ECT2, TRMT6, HERC4, MINDY1, PRDM11,
CCSAP, BUB1B, GTSE1, PARPBP, MFN2, LRRC57, CSE1L, IST1, NAMPT, SLC36A4, MFSD8, COL24A1, OSBPL1A, ARL6IP1, LYRM2, HRH3, NSUN4, UBE2V2, SOWAHC, PCDHB11, PSRC1, STK24, KCNN1, SPAG5, DCPS,
C1R, THNSL1, RPS6KB1, UBXN8, COPG2, ZNF687, STIL, UBE2C, FAM234B, CENPM, ATL1, GGH, CDCA2, NEK3, SMAD9, ACTL6A, DDAH1, PEX19, AGPAT5, IGF2BP2, SECISBP2, RAD51AP1, TLR1, MAST3, KATNAL1,
SLC5A6, SPC24, MELK, VTA1, PRKAR1A, FYCO1, STK4, PRMT3, BAZ2A, NCAPD2, TRMT10A, STAM, MED6, CDK8, CIP2A, FBXO7, CCDC32, PLA2G6, ABCC10, RPL17-C18orf32, USP11, KBTBD2, TMEM53, STARD3NL, GCA,
SSB, KYAT3, CCT2, IQGAP3, GNE, RNF4, C3AR1, PSMB1, KNSTRN, HNRNPU, HSD17B12, BBS12, TP53BP2, DUSP3, LBR, INSIG1, AGPAT3, NIPA1, KDM4A, SLC16A2, NFS1, SCLT1, SHCBP1, CROT, RCHY1,
MXI1, BAK1, CLDN1, HTATIP2, HIF1AN, LARP7, MARK2, GNPDA1, KCTD2, TBC1D31, KIF4A, RHBDD2, NCAPH, DDHD2, CDC25A, TTC33, M6PR, DLGAP5, HDAC6, PAIP2B, CKS2, KPNA2, HACD4, KLC1, PIP4K2B,
CEP70, ARHGEF39, RNASEL, CLPB, ANKRA2, ZSCAN2, SPC25, NDUFS1, DZIP3, ETV1, PTGS2, LDHD, C3orf18, HELQ, TMEM60, RPP40, PTTG1, PCDHB16, SFXN1, ATP6V1D, RAMAC, WDR41, TM7SF3, MED28, URGCP-MRPS24,
ADIPOR2, ANLN, C4orf33, FBXO34, SUCLA2, MAP2K4, KGD4, FAABTP, RMND5A, HDIP1, IFT88, HFE, GMPS, NECAP1, VWA8, CDPF1, DHX9, SHLD2, LHFPL2, SMC4, TPX2, CLDN12, DCK, NSF, HOXA1,
PCDHA1, NEK4, THAP8, GINS1, TMEM170B, SMARCD1, LSM11, SCGB1D1, H2BC5, MYCBP, ELMO2, KIFC1, HLA-DPA1, ITGB3BP, TCP1, CCNB1, TTC9C, PPP1R2, OSBPL3, INCENP, BDNF, CDADC1, RRM2, AGPAT4, NCAPG2,
BPHL, MTMR12, ADA2, MADD, ACADM, DECR1, SNRNP27, MAD2L1, SLC25A24, ANKMY2, NOVA1, TIPRL, CACYBP, DIAPH3, PCLAF, ZNF213, CDON, DBF4B, AKTIP, DNAAF11, TPK1, GOLGA8B, LMNB1, CRKL, C12orf76,
GOLM1, FMO5, MYEF2, TMEM183A, DYNC1LI1, HNRNPH1, ZNF254, RNF2, TMEM126A, TMEM8B, IRGQ, SGPL1, CCNP, ZFP64, SGO1, GTF3C6, DCP2, YY1AP1, CYRIB, MZT1, PAQR3, KIF14, BTF3L4, PPA2, HJURP,
TACC3, PLA2G4A, THUMPD1, AKIRIN1, DHCR24, KIF18B, FXR1, KAT5, ZWINT, VMA12, PHLPP2, VRK3, TCEAL1, PSMC2, SPATS2L, SFMBT1, ATP6V0A1, TSPAN6, UBR7, ASAH1, SLC25A2, KIF18A, PAIP2, MTHFR, BRD7,
FOXM1, NAGA, SELENOI, TMT1A, RPP30, PSMC1, USP15, CCNE1, SMG5, NUDT7, NIPAL2, ZNF415, SEC61A2, NAAA, DRAM2, CDKN3, CRY2, FANCD2, SCD, FBXO22, DEPDC1B, ANKRD44, H2AZ1, CUL3, CMC2,
DHX34, LANCL2, NCAPG, WEE1, KCTD9, VPS36, TRIM21, BTBD8, RAD21, SKA2, REPS1, FKBP5, RFESD, MICA, RNF103-CHMP3, HMGB1, CIB2, ZNF592, HMGB3, MSMO1, SLC35E3, CBFB, KIF5B, MRPS35, CDC25C,
TLCD5, CCNC, BTG3, RTCA, MOCS2, UBE2K, TAF9B, DVL2, SQLE, SCML2, PHF19, C16orf95, KPNB1, SERPINB1, B4GALT3, PLK1, KIF16B, BORCS7, PTGES3, GAS2L3, FAM117B, RBMXL1, MLLT11, PRUNE1, NCK1,
AURKA, CCNI, REEP2, ATXN10, H3-3B, AK3, YIPF1, EHHADH, MTARC1, MEMO1, C6orf136, VPS33A, ZDHHC18, ARMH3, ARG2, SPRYD4, GXYLT1, ST13, SLC35F6, KMT5A, METAP2, PIGG, IL33R, ADD1, XRCC5,
LACC1, ALDH9A1, MCCC2, SYNRG, CNOT11, BUB1, PIP5K1A, DAZAP2, COLEC11, GTPBP8, AGO4, HBS1L, ATPAF1, TROAP, HSD11B2, BTBD10, MICU3, H4C15, RRM1, TSLIG3B, AMN1, AMACR, FKBP4, CCNA2, CENPL,
TRIM23, CDK5R2, TFCP2, COIL, CDK5R1, SPDL1, CTCF, PFKFB4, ZSCAN29, SERPINB7, WBP11, MINDY3, KAT2B, CENPF, AUH, FGL2, ITM2C, INPP5B, SUV39H1, KIF11, PSMB2, GNPAT, TMEM87A, CLDND1, HLA-DRB3,
FMC1-LUC7L2, DHX32, YAP1, SLC25A13, ERMAP, TMEM192, MFF, C5orf15, ZNF474, KIF2A, EIF2S3, IL1RAP, CDCA3, CHAC2, ACOT6, DPH3, CDC37L1, DBF4, ZNF233, UCP2, HNRNPC, H2BC11, POC1A, MED7, ALG6,
GSTA4, VPS52, CRYZL1, DCUN1D1, HAS3, PPP1R8, SKAP2, ZNF695, NUSAP1, PSMC6, KLHDC3, NUF2, PRELID2, EXTL2, RNF40, RUBCN, MICU1, CNTRL, HSD17B4, PAPPA2, SCOC, NDC80, CEP97, CEP15, EPB41L3,
SLC25A4, WWC1, RAP1GDS1, ZNF680, ACTRT3, PFN2, TMEM254, PPM1D, ACOT4, RUMY1, YWHAE, C5orf63, AKAP7, SUSD1, GPSM2, SLAIN2, GPATCH3, OR2B6, CYP51A1, MRPL44, CAB39L, EDRF1, KIFAP3, FERMT2, ALG9,
KIF20A, CYCS, HELB, RELCH, UBE2T, ETNK1, DUSP28, CENPW, TAF9, B3GALT9, C2orf69, CKAP2, GLE1, CCNB2, ESPL1, CETN3, PIK3R3, RETREG2, TP53INP2, STAT3, PDCL3, ATP11B, VPS45, KPNA5, PHTF2,
ANGEL2, PPT1, DNAJC27, PRMT6, SMIM7, PPM1B, DNMT3A, AVL9, TOP2A, PROS1, SLC25A17, PSMD1, OSTM1, CHFR, CYB5R4, RPL7L1, IAH1, HEXIM1, ACBD5, DKK1, NRBP1, COQ3, CASP4, C18orf54, TATDN1,
TATDN3, VPS4B, ASF1A, GFM1, TADA2B, H2AZ2, AFG3L2, SKA1, STRADB, LSM5, EZH2, SDE2, DHDDS, KNL1, HDDC2, NIPSNAP2, OGFRL1, H2AC6, TRIP13, PBX1, DCAF7, KIF3B, MMADHC, SMIM45, CRYZ,
C21orf91, PSMD6, ACBD7, PBK, SETDB1, HAT1, HYLS1, TYMS, BIRC5, H3C7, ACVR1B, NDRG3, KIF24, CCNF, CPEB3, STMN1, EDNRB, CKS1B, MANSC1, SLC9A8, PPP3CB, APH1B, POLK, KIF2C, KIF23,
TTF2, TDRD3, PSMD14, FANCM, PPP2R1B, ACTR3B, KREMEN1, GOSR1, COX15, PLK4, ABCB7, PMPCB, YOD1, PRDX3, SDHAF3, NRDC, PTPN9, TRA2A, TSPYL1, GDAP1, TPMT, POLR3G, TOP1, USP42, CDC23,
DHFR, PHTF1, FUCA2, TSC22D2, ZNF138, PIR, WDR62, CCT8, CDC42SE1, UNC13B, ATXN7L3B, WDR59, COPS3, RB1, ANKH, NIPSNAP3A, FOXO4, PSMA3, TAF5, TARS1, RMDN1, CDKN1B, DEDD, SLC35D2, SLC20A2,
PLIN4, DNAH7, RAI1, HMMR, PRTFDC1, PAFAH2, HP1BP3, HPRT1, PPME1, CENPK, CAPZA1, SYPL1, UBE2D3, COL21A1, CENPA, SLC39A6, SLC9A7, DCTN4, NMT1, MTMR2, NMI, CD164, CCT4, DRAM1, GNA14,
AASDHPPT, ISCA2, ERO1A, PRPSAP2, PYGO2, SUMO1, NEU3, GALC, HADHB, MTMR9, TRAPPC13, PIGO, LDLR, ARMC8, PHKA2, AFG1L, PCCB, C9orf72, OIP5, TRIM59, CENPH, PIMREG, PRR11, SLC67A2, TPGS2,
KCTD21, SACK1D, CDCA8, ELOVL6, CDC20, JAK3, SVBP, PSMD7, FDFT1, CFL2, NUDT19, TFAP2E, NUDCD2, SLC25A12, TDG, EZH1, ATP6V1H, NOX1, SEMA4F, STXBP3, CD3E, STK39, PIK3CG, CEP55, RSRC2,
ERCC3, NEK2, CHD3, LARS2, HBP1, NREP, TTC9B, PSMA4, NKIRAS1, SYT12, HMGCR, LPCAT3, SERPINB9, LCORL, ZXDC, RTN3, YRDC, FAM161A, TDRKH, SASS6, NT5DC1, ECHDC2, PDS5B, APOBEC3B, PPP2R3C,
POLDIP3, HMGB2, LXN, HNRNPA2B1, B4GALT4, KDM5B, GLMN, NDUFA9, STAU1, CCDC126, AMMECR1L, SPPL2A, ZNF544, ETFDH, OTUB2, CASC3, NDFIP2, CREM, CDKN2C, TOM1L1, KIF22, ANKRD13C, GNB4, STRBP, ALKBH1,
TMEM154, RNFT1, RABIF, KCTD3, PRELID3B, BBS4, MRPS5, MRS2, EIF2S2, IDI1, LNPK, TMEM106C, ABHD18, CPT2, HMGCS1, PPP6C, HACD3, MMGT1, SAPCD2, HMGN5, BRD8, COMMD9, RACGAP1, CEP43, HMGN2,
STARD4, MRPS9, NUDT15, ABHD10

Down-regulated or lower (1389):
RAPGEF3, HSDL1, MAVS, PDIA5, KANK2, KCNN4, APLN, ST3GAL2, GDPD5, DPY19L1, JAG1, CDH15, NISCH, ADAMTS4, ACTN1, PCDH9, PSIP1, WDHD1, EIF3B, NUBPL, BMX, NRP2, MLEC, TM6SF1, OAT,
PDE1C, GAA, XRCC2, RND3, TLR4, EXTL3, PLCB3, SH3BP2, DDIT4, ACOD1, GPR162, CCN2, THBS1, LOXL1, ENDOD1, NUDT4, SLC33A1, PLXNA2, GPKOW, TXNDC11, CNTNAP3, RALB, CMTM6, COG1, MYO1E,
KAZN, DIO2, GALNT6, HLX, AMOTL2, NADSYN1, CNTNAP1, JOSD1, REXO2, EIF3L, EEF2K, RCC1, PCDH15, ENAH, PDGFRL, MARCHF5, TPD52L2, INKA1, CRIM1, STT3A, SH3BP4, PPIB, SH3TC1, UBASH3B, ABI3,
NDRG1, ZNF639, ACD, ZNF185, ART4, RNASE1, SPCS3, NOVA2, PLCD4, SLC44A1, SEMA6C, XPO6, FTL, ARHGAP22, CASP3, SCN1B, GANAB, DEPP1, SH2D3C, PFKP, PTPRB, ITGB4, REPS2, ARHGEF3, TRIM47,
CAPN2, FBLN5, DCTN1, KPNA3, CCL2, SUFU, SIAE, GPRC5B, RAB7B, STARD8, TRIM38, MSN, ARHGAP17, RAD23B, ADGRA2, TJP2, LMCD1, SLC39A14, CNTN3, ROBO4, MAMDC2, NPR1, TSLIG3A, KCNH8, NETO2,
CCDC190, LRRC8C, HYAL2, SYVN1, ARL6IP5, KRT18, CDCA7L, COL4A2, MAP3K12, SYNE3, CMIP, NDST1, GNAZ, RSAD1, SIPA1L3, DIPK2A, MN1, ATP1A4, RIN2, MEST, RPS3A, PRELID1, B4GALT1, SEMA3G, PLA2G4C,
MPZL2, ZMIZ1, CDH24, LYPD1, DAG1, C1QTNF6, PGAP1, UNC13D, CCRL2, SUCO, GORASP2, KRT80, DOCK6, GJC2, TTYH3, SSC5D, EMP1, GLIPR2, SPAAR, LEPROT, FTSJ1, ANPEP, MAGT1, ABCG1, RARA,
ARHGAP18, TNS3, POU2F2, MAMLD1, SFTPA2, CCDC9B, TMEM47, GLT8D1, CD68, PPFIBP2, PXK, RCN1, IMMT, GBE1, NPC2, FBLIM1, ADAMTS18, SLC7A7, CBX2, DHDDS, GADD45A, WWTR1, DR1, TXNRD1, PKP2,
PRSS23, HES2, NMT2, TXNDC5, RPS6KA2, CANX, SRSF8, DUSP7, SPRED3, RMI2, GJA4, ESM1, DCUN1D3, ERLIN1, KCNT2, MOV10L1, PDGFA, MTSS2, GIMAP6, CPA4, RASL10A, PRKD2, EHD2, NECTIN1, WIPI1,
LRRFIP1, SDC1, TSPAN9, PROM1, SSR3, ARHGAP23, ANTXR2, ELMO1, CPNE7, ADGRL4, TSPAN14, CCDC90B, TLE1, ENG, JCAD, OPN3, SMG7, COPG1, SH3BGRL3, NT5E, YPEL2, ADAMTS1, EFEMP1, AFAP1L1, BGN,
UACA, P3H4, UBE2F, ANKRD30BL, GAS6, RGS4, SPOCK1, CFLAR, ACVRL1, FLRT2, KRT7, APBB2, MAP4K5, RPL22, PCDH12, EFNA5, EPHB4, MSH6, DMWD, CLN8, GFPT2, MYH9, GOLM2, MCL1, CLIC3,
IFNGR2, MYO1D, NID1, ANOS1, COPA, ITGB5, MAML3, APLP2, KIAA1549L, KDELR3, PDLIM1, HSP90B1, CPNE5, ANKRD1, SWI5, TSPAN5, TRAM2, MAP3K14, OSBPL6, TFPI2, DAB2IP, CLINT1, ABCB1, PTGFR, SULT1E1,
WDR5B, ASPH, SSTR5, ERLEC1, TMED7, ARPP19, SNAI2, OSTC, ABR, ARFGAP3, NRXN3, RGS7, ADIRF, GGT5, LSM1, NLRC3, INPP5K, TOX, SLC25A29, CERK, DHH, CAV2, ATG4A, CSGALNACT1, SEMA3C,
CD200, SHE, TIMCC, TMC6, DIP2A, STEAP1, FAM124B, MCM4, PIAS2, ADAMTS10, NHERF2, TECRL, CNTNAP3B, ADIPOR1, GLYAT, RRAGB, SDC4, ARSJ, PALMD, HOOK2, PIK3C2B, KCNK6, C22orf23, MYLK2, PAPLN,
KIAA1755, EVA1A, CADPS2, IQSEC2, NQO1, SERPINE2, RPGRIP1L, PGM3, FLNA, TBC1D8, PODXL, ERAP1, LZTS1, DPYSL2, TBC1D2, ITPRIPL2, FBXW2, LTC4S, KCNAB2, ETHE1, CDCA7, EHD4, MFNG, SLC23A1, GDF6,
CH25H, DAB2, RUSF1, NUMBL, HRNR, LRATD2, LAMC2, AJUBA, NDRG4, EOLA1, SSR1, CCNY, STEAP3, LAMB3, FLNB, L3HYPDH, RUSC2, MMP14, GPX8, NEDD9, NSG1, ITPRIP, IFT172, AHDC1, AHR,
SHB, CCIN, PLXNA3, SMIM38, EFNB1, VIPR1, PWP1, CNBP, ASAP2, GGCX, ZHX2, DAD1, FNDC3B, ITGA3, NCOR2, STX6, SND1, ADARB1, UAP1L1, GALNT1, RRP8, SIRPA, VWF, ATP2A3, SLC43A3,
ARHGAP24, DYSF, FTH1, PCSK7, TCIM, KSR1, AAK1, SLCO2A1, BCL2L1, EML2, MED12, COL13A1, MGAT5, DIS3, SMYD3, AQP7B, PCSK1, FAM117A, FGFR1, EP300, HTR1D, TLE3, THSD1, CD55, DUSP4,
LGR6, NDRG2, LTBP4, MMRN2, MCUB, CTSO, DYNC1I2, PAXIP1, RNF121, TMEM217, FOXRED2, IVNS1ABP, LAMB1, RAB5B, TNFAIP1, SH3PXD2B, CHST15, CALU, PTGR1, SEC61G, NFE2L3, PITPNA, ADAM15, PRELP, DAAM2,
OAF, MOBP, MGP, PGF, KIF26A, ABLIM3, QTRT2, CAMK1D, P2RY2, LMLN, ASAP1, ITGB3, PLPP6, TMEM45A, NRP1, SEC13, ERGIC1, SLC1A4, TRIOBP, GIT1, FRMD6, SULT1B1, DNAJB9, TCN2, RAB1A,
VCAN, ELFN2, LPCAT2, PEA15, PCID2, TPST2, TAF12, DDX42, TRNP1, CTHRC1, MAT2A, U2AF2, TFG, MEGF6, SYT7, SEMA6B, BACE2, ELOVL7, GPR161, CYB5D2, RNF141, PHETA1, THBS2, CHST11, RAB33B,
NR1D1, PDLIM3, LNX1, GLI3, LDB2, ARAP3, PMEPA1, USHBP1, HMG20A, CBR3, TNS2, C1QTNF5, VCAM1, SMURF2, BICC1, CCNA1, CXCL12, GFRA1, SH3TC2, SNX33, C3, HYOU1, PRKCE, TSPAN18, SPAG4,
FKBP11, PPP3CA, MEDAG, UBQLN4, GOLGA8B, SH3RF3, MARCHF7, ZNF398, MGARP, GPRC5A, DPEP1, HMCN1, SLC1A1, DDOST, ALDH1A3, NUAK1, CD46, PARN, SYNJ2, ITGA6, SHC2, PDCD1LG2, MIDEAS, ATP13A2, SMCO4,
MAPKAP1, JKAMP, F2R, SQOR, CDH5, PAQR4, HRH2, ITGA11, PEAR1, ADRB2, MAF, CD93, GCNT1, PDGFC, ARHGEF37, REM1, S100A6, FGFRL1, PLXND1, ECE1, DKK3, GALNT2, LRRC8D, TLCD3A, TMEM185B,
CRB1, ENC1, RHBDF2, AKR1B10, GJA1, CALHM2, CNN3, ATG9B, COL5A1, PRCP, TAMALIN, INHBA, SRP14, LMAN1, TM4SF1, PDIA6, MYL12A, SYT15B, RGCC, SLC35F2, RAB36, GRSF1, STK32B, KIAA1217, BCR,
DSTN, VAMP3, NOTO, MEF2D, MTRFR, ZNF70, PLLP, PTGER4, LGALS3, B3GLCT, INKA2, NIBAN2, WNT5B, TTLL11, UNC5B, TMEM132A, C1orf198, NRROS, LRP8, SLC39A13, FMNL3, TFAP2A, IGFBP5, ITGA10, SELENOP,
SRGN, ENTREP2, SULF2, NANOS2, RALA, ADCY4, NUDT4B, ATP1B3, SLCO4A1, BCL9L, TCF7L2, TNFRSF1B, H1-0, NES, METTL8, PAWR, PSPH, CAV1, FHOD1, NUMB, PTPRF, LDLRAD2, HBEGF, HSPA5, SH3BP5,
PKM, CFAP57, RAI14, AP1S3, HMGN4, SYNPO, TM4SF18, MYOD1, SMU1, SERP1, TMEM25, SARNP, ANXA3, VSIG10, KRT19, CEACAM19, TPM4, PDIA3, GIMAP8, PGRMC2, SLC22A23, IL4I1, EFNA1, COPB2, TIMP2,
MYLK, ANGPTL4, PTPRA, PPARD, VCF1, PLPP4, ASAP3, TMEM37, GNG11, AP3M2, SEC31A, MARCHF4, FAM20C, THBD, FAM110D, TSPAN2, MRAP2, STING1, LRRC8A, KRT8, IDS, STARD13, LRP5, NPTX1, ADORA2A,
PIEZO1, CRTAC1, OSBPL10, FAM204A, STOM, PLK2, ABCC4, HNRNPUL1, PDGFD, TIMM9, CEP63, FERMT3, IMPACT, TBC1D9, MRC2, OGFOD1, GDF11, PLPP3, TMED2, TUB, FRMD4A, TMEM214, ATP8B1, COL1A2, APP,
PLEKHA2, STK10, SOD2, USP48, IFFO2, CLMN, ORAI2, AK5, GPR39, SLIT3, ZNF608, ITPR1, PARP12, SRP72, PLEKHO2, WLS, COL17A1, ADA, CCBE1, INTS14, PSG4, TPT1, RASSF2, SEPTIN4, COL4A6,
PIP4K2C, THSD4, PVR, JUP, CCDC80, CDH13, MICAL2, TREX1, ALS2CL, SWAP70, ARHGAP29, PDE2A, TMSB4X, CDR2, PGM2, ARFGAP1, PLXNA4, LRP12, TYRP1, TFDP1, KSR2, MYADM, NPAS2, AREG, IGFBP7,
SOX13, RILPL2, TPCN1, CAP1, TMEM39B, HIF3A, DPP4, SEC24D, GDE1, R3HDM2, SH3D19, ALPK3, CNEP1R1, PLAUR, SLC26A2, ZFP36L1, CDC6, WARS1, ZNF521, SURF4, ICAM3, OXTR, TNK2, CPT1A, IQSEC1,
NOTCH1, MED15, TMEM248, PTTG1IP, LMNB2, CAPN9, LTBP3, TWSG1, TIFA, PCDH10, PPP1R16B, DPF3, ARRB1, ANKRD27, CAPN5, DNAJB11, TNFAIP2, CNOT12, TMEM50B, ZFYVE21, PTPRS, CALHM5, COTL1, CYRIA, NEXN,
CAMKK2, EPB41L1, CDK5RAP1, FRMD3, PRXL2A, TPST1, SHISA3, DPH2, EFNB2, AQP5, PRKAG2, FHL2, GTF2H5, BCL6B, KLHL5, NPAS1, CD44, VWCE, NOTCH4, ITGBL1, DLC1, EIF2AK3, CS, SOX4, CXCL1,
SEC22B, KANTR, F11R, SULF1, IL18BP, YIPF5, ANXA8L1, MPRIP, SRPX2, KLF13, BPGM, CSF2RB, PAPSS2, CARD10, SMARCA2, ANXA5, EGFR, CGNL1, SH3GLB1, RFLNA, RHOBTB1, SLC9D1, MIMS2, TMEM263, FSTL1,
RPN1, NRG1, MGLL, CTSB, PLEC, SMYD4, SLC2A10, SNPH, KAT7, SNED1, ZNF703, NRARP, COL4A1, HEG1, LSM14A, PXDN, ARL4D, ADGRG1, FZD6, MYO9B, PYCR1, NAPRT, MDFI, PXDC1, CRMP1,
PLAAT1, HMCN2, ABCC1, ZNF449, ARF4, PDLIM7, NCKAP5, SPARC, NEK6, RNF41, EPHX1, GLCE, RABL2B, MAML2, SEC14L1, SERPINE1, ADAMTSL1, PALD1, PLS3, UBAC2, HDLBP, USP36, TBC1D30, FAF2, TRIM16,
SNX18, CXXC5, TFE3, GIMAP7, NTN4, MELTF, ACE, UNG, SLC6A6, TRIM22, MCEE, NF2, ESPN, ZNF792, ATP2A2, SIX4, INSIG2, NANOS3, TSC22D3, IRF6, MAN2A2, TMEM127, EML1, GOSR2, SPRY1,
IKBIP, VSIR, NOL4L, PLXNB3, WDR37, BMP6, CCND1, LAMA4, FUT1, MICALL2, LPGAT1, ACSL1, IL1R1, ESAM, HEBP1, TACC2, GEMIN2, XPOT, FBXL5, KCNC4, FBLN2, SLFN11, SHROOM4, IMPDH2, CLCN4,
FAM24B, SRF, ARMCX3, PLCG2, EFEMP2, RGS3, MBNL2, IL4R, GSN, CACNG8, OSBPL9, RELL1, STAB1, MPP4, MTARC2, WDFY4, TBP, AIF1L, VEPH1, FSTL3, TLE2, LURAP1, NMRK1, ADRA1B, HAPLN3,
EDIL3, CDH2, RLIG1, ITPR3, WNK4, PHLDA1, IKBKB, PCDH1, ST3GAL1, CD276, PDCD7, NHSL1, DIABLO, MALL, MTMR4, FKBP1A, ACTN4, MYC, JADE2, GPR4, LHFPL6, GSE1, SPOCD1, IL33, CSF1,
GPR176, TIAM2, KRCC1, TACC1, COL12A1, IFT20, FAM107B, ARHGEF10, TINAGL1, SHANK3, FAM111B, S1PR3, SOX18, DNAJB4, SMAD3, PLCD3, MTCL1, PTGIS, POSTN, ITGA2, DLG1, FZD2, CNN1, RHOJ, TSC22D1,
PDGFB, TGFB2, TMCC1, OR1Q1, AQP7, RAD18, CSRP1, TGFA, TCEA1, GJA5, TRIM56, EXT1, SLC20A1, DOK7, SIK3, LIMK2, IGFBP4, JAG2, ACKR3, EDC3, AKR1B1, COL18A1, SLC25A23, FKBP14, MAPK8,
SEC61A1, ALDH18A1, DGKA, GALNT15, NID2, EMCN, PADI1, TMEM181, FAM114A1, CREB3L1, GNB3, ASS1, ITGAV, NR2F2, MAGED2, LOX, TGFB1, UQCRC2, ARHGEF2, LRRC75A, PLEKHA7, CYTH3, LIPG, KCTD12, LGALS3BP,
SNRK, PARP6, GDF7, RTL10, AGRN, COL8A1, TLN1, TMEM100, SLC37A3, TNFAIP3, MMEL1, INSYN2B, RNF144B, P4HA3, SELENOM, PTGIR, SEMA3F, KDELR2, PDIA4, DIPK1B, CDC42EP2, PRAG1, TOX2, FOXS1, BMP4,
SRGAP2, P4HB, IL32, TGFBR2, TMED3, TMEM150A, SHISA2, MYCBP2, PLOD1, SUSD2, RASAL1, TMEM43, SPRY2, PTP4A2, ANGPTL2, CPPED1, TRAK1, MAGEH1, TEK, NUCB2, RIN1, CALR, RNASE12, EFHC1, PREX1,
SPEG, CLMP, SLC8B1, NCOA6, CFH, RHBDF1, PECAM1, PTGS1, GNL3, RUNX1, ATXN1, ITM2A, TMED10, C1QTNF1, CD40, COL1A1, S100A4, DPYSL3, HDGFL3, E2F2, COL27A1, NDST2, CDC42EP3, SGSH, VTI1B,
NANOS1, MMRN1, MMP28, SLC29A1, SEL1L, ACOX2, CCL5, FGD5, TMCC3, ACKR1, S1PR1, SORBS2, ATP8B2, INAFM2, PER3, SIRPB2, AKR1A1, SH2B3, KIRREL1, MAML1, TAGLN, CREB3L2, HHIP, MCAM, KCTD15,
ABLIM1, TMEM156, UGDH, FREM3, PLXNA1, AXL, GOLIM4, ICAM2, ADAMTS6, CAVIN2, ARL4C, CDK2AP1, FRMD4B, XRCC4, FKBP10, TNFRSF21, SEL1L3, LPXN, HEY2, ABCC3, FAM107A, FLT1, TNFSF10, PLEKHG4, ATOSB,
TNS1, CARD11, AMIGO2, RAB27A, CLSTN1, SOX17, SLFN12, PDXDC1, CBX3, PRXL2B, CDK7, OLFM2, TMEM167A, GOLGA3, ST6GAL1, DAW1, RUNX1T1, LOXL2, C11orf24, TRIM8, ICAM1, NYNRIN, C5orf46, KLHL36, PLAT,
GFPT1, HTRA1, PCDH7, NBEAL2, CD59, CHST1, PNMA2, SLC39A7, PLAC9, GLYR1, ARHGEF15, CAMK2N1, PDE4A, FLII, TMED5, MLLT6, CRELD1, LFNG, PRKCSH, DISC1, B4GALNT4, TGM2, ERP44, LRRC3, ZXDB,
RASSF3, MAN2B1, PDLIM2, TANC1, SVIL, CABLES1, EBI3, IGFBP3, LAPTM5, ZNF395, DNPEP, KCNJ2, EIF4A2, METTL27, STC2, ECSCR, EPHB2, LASP1, MYOF, ANKRD55, NOX4, BCL7A, EPHA2, ZCCHC24, RNF13,
ERLN, ARHGEF7, ZNF526, PRICKLE1, NPR2, MCFD2, DNASE1L1, GPAM, AMPD2, ZFTA, CIART, CDH11, GFOD1, PRMT2IP, RIPOR1, CACNG6, PITPNM3, EDN1, TMEM243, NMNAT2, NCSTN, P2RX7, MAFK, LAMP1, CD34,
MAGED1, RPL5, MMP2, BCAR3, SCARF1, VWA1, PLAU, MAP7D3, CALM2, TPM1, P3H2, GCNT2, PLEKHA6, TIE1, ZDHHC13, DUSP14, IL17D, NCS1, PON2, CDH4, HSPG2, EVA1C, SLC2A1, METAP2, SHROOM3,
CADM3, MANF, LRIG1, LTBP1, SEC14L2, DSE, TP53I11, MYL6, PCCA, PALM2AKAP2, CCM2L, PHC2, LIMCH1, LRIG3

Gene list: GSE77108 6 V 1 SAHA HUMAN
Study: GSE77108
